EIF2B4
Homo sapiens, CM4AI KOLF21J CRISPRi Gene Perturbation Atlas, Harmonizome

Up-regulated genes (471):
AADAT, ABAT, ABCA5, ABCB4, ACP2, ACSL6, ACTR1A, ACTRT3, ADAM11, ADAMTS2, ADCK2, ADCY1, ADCY10, ADGRB3, ADSL, AKR1E2, AKT3, ANGPTL7, ANKRD11, ANKRD35, ANKRD45, ANKRD54, ANKRD61, ANPEP, AOX1,
AP5B1, APBB1, APLP1, AQP5, ARHGAP6, ARL4D, ARLN, ARMC5, ASB8, ATG4D, ATP10B, AXL, AZU1, B3GNT4, BAG5, BCHE, BCKDK, BDH2, BDKRB2, BEX5, BGLAP, BLTP3A, BPNT1, BRK1, C16orf89,
C19orf12, C1orf56, C2CD4C, C2orf81, C3orf70, C4orf46, C6orf47, C9orf40, CACNA1H, CAPN2, CAT, CATSPER2, CBR3, CBY1, CCDC39, CCNI2, CD96, CDH22, CDK5, CDR2L, CENPE, CERS1, CES2, CFAP36, CFAP418,
CFL2, CHD5, CHDH, CHRM5, CHST10, CHST15, CIAO3, CIMAP3, CKMT2, CLCNKB, CLTRN, CNKSR3, CNTLN, CNTROB, COQ3, COQ8A, CPA6, CPLX2, CPN1, CSGALNACT1, CTSH, CYP4X1, CYP4Z1, CYP7B1, DALRD3,
DDX25, DEFB131B, DEPDC7, DGAT1, DNAJC10, DNAJC27, DNER, DOC2A, DSN1, DTNB, DUS2, DVL1, DYDC2, E4F1, EEF2KMT, EGFL6, EIF3C, ELF2, ELMO2, EMC3, EMC9, EML5, ENTPD1, ENTPD5, EPDR1,
ERBB3, ERCC5, EVI5L, EXOC3, EXOC7, EXTL2, FABP3, FAM110C, FAM194C, FAM219A, FAM221B, FAM89B, FBXL2, FBXO24, FBXO33, FBXO47, FGF11, FLT1, FMO5, FSBP, FSD1, FYTTD1, GABRP, GALR1, GLIS3,
GNG12, GOLGA6L10, GON7, GPAA1, GPATCH1, GPLD1, GPR139, GPR3, GPRASP3, GPRIN2, GSTO1, GTSF1, H2AC12, H2AC25, H2BC12, H2BC14, H2BC7, H3C10, H3C12, HCFC2, HERPUD2, HEYL, HHIP, HIKESHI, HIPK4,
HORMAD2, HSH2D, HYAL2, IDH3B, IKBIP, IKZF3, IL10RB, IL17RA, IL17RB, IL7, INA, INO80B, INPP1, INSIG1, IQCK, ITGA5, ITGB3BP, KCNF1, KCNH2, KCNH6, KCNJ13, KCNJ6, KIAA1549L, KIAA1614, KIAA2013,
KIF15, KIF17, KLHDC2, KRABD4, LAMB2, LDLRAD4, LEPR, LOC102723564, LPAR1, LPAR2, LRATD1, LRFN2, LRP3, LRWD1, LSM4, LUZP2, LYSET, LYSMD2, MAK16, MALT1, MAPK3, MARCHF11, MCOLN2, MEDAG, MEF2C,
MEPCE, MERTK, METRNL, METTL6, MGAT4A, MGAT5, MICAL2, MID1IP1, MKS1, MLH3, MOCS3, MOGAT1, MOGAT3, MOSPD3, MPG, MPHOSPH9, MRPL38, MRPS10, MRPS9, MSANTD4, MTERF3, MTNR1A, MTOR, MTSS1, MX2,
MYCN, MYO5B, MYOZ1, NAP1L5, NBPF12, NBPF19, NCK2, NEK8, NFIL3, NFKBIE, NKAIN4, NKAPD1, NLGN3, NMNAT3, NOC4L, NOMO2, NOS3, NOXA1, NPL, NPR2, NR1H3, NUAK2, NUDCD1, NUDT13, NUDT4B,
NXT2, NYAP1, OLFML2A, OPRK1, PABPC1L2A, PADI3, PAOX, PAQR8, PBXIP1, PCSK9, PDE12, PDE4C, PDE8B, PDGFA, PDGFB, PDIK1L, PDZK1, PEX5, PHF2, PHF21A, PHKG1, PIGP, PIK3CD, PIK3R1, PINLYP,
PIP4P1, PKD1L2, PLCB3, PLEKHG6, PLK2, PLXDC1, PMPCA, PNMT, POLD2, POLR1G, POMZP3, PPP1R16A, PROZ, PRR14, PRR15, PRR3, PSMB9, PSTPIP2, PTAFR, PTGES3L, PTPN18, PTPRK, PYGL, RAB27A, RAD51AP1,
RASIP1, REEP2, RELB, RETREG1, RETREG2, RFX5, RHOB, RHOBTB2, RHOG, RIGI, RIMS3, RMC1, RMDN3, RNASEH2A, RNF31, ROM1, RP2, RPL3, RPP25L, RRAS, RRP15, RUBCN, SACK1B, SAP30, SCRIB,
SEMA4G, SENP3, SEPHS2, SERPINB4, SERTAD1, SH3BP2, SH3GL2, SH3RF1, SHC3, SHKBP1, SLC14A2, SLC35F6, SLC43A1, SLC45A1, SLC7A5, SLC9C1, SLCO6A1, SMIM29, SMYD2, SMYD5, SNAI3, SNORC, SNURF, SNX33, SOCS3,
SP110, SPATA21, SPDYE5, SPIN2A, SPINK8, SPRTN, SPTBN2, SPTSSB, SSTR2, STARD4, STK40, STRIP1, STRIP2, SUV39H1, SYNDIG1, TACR1, TAF1C, TAF1D, TAGLN3, TAP2, TBCCD1, TBCD, TCEAL7, TEN1, TFR2,
TGFBR1, TGIF2, TLCD3A, TMEM102, TMEM126A, TMEM128, TMEM14C, TMEM221, TMEM242, TMEM272, TMEM37, TMEM61, TMPRSS2, TMX4, TRIM11, TRIM47, TRMO, TRPC5, TSPAN11, TTC21B, TTC23L, TTC39A, TTC9B, TVP23B, TXNDC15,
TYK2, UBA5, UBALD2, UBE2L5, UBTD1, UBXN11, UNC93B1, USP3, VANGL1, VDAC1, VPS13C, VSTM4, VWC2L, WDR17, WDR24, WDR73, WTIP, XBP1, XG, XKR9, XTBD1, ZBTB12, ZC3H4, ZFP1, ZFPL1,
ZFTA, ZNF200, ZNF205, ZNF226, ZNF235, ZNF25, ZNF3, ZNF439, ZNF506, ZNF512B, ZNF518A, ZNF526, ZNF574, ZNF611, ZNF667, ZNF684, ZNF699, ZNF7, ZNF707, ZNRF3, ZW10
